Organism: Homo sapiens
Source: Enrichr library LINCS L1000 Chem Pert
Set type: genes differentially expressed after treatment with a drug or compound
Resource: https://clue.io/

Up-regulated or higher (20):
- NPAS2 (neuronal PAS domain protein 2)
- BAHCC1 (BAH domain and coiled-coil containing 1)
- CEP76 (centrosomal protein 76)
- CLCNKB (chloride voltage-gated channel Kb)
- NCAPD2 (non-SMC condensin I complex subunit D2)
- CDC40 (cell division cycle 40)
- LHCGR (luteinizing hormone/choriogonadotropin receptor)
- KCND3 (potassium voltage-gated channel subfamily D member 3)
- EPHX2 (epoxide hydrolase 2)
- WASHC3 (WASH complex subunit 3)
- TAF6 (TATA-box binding protein associated factor 6)
- CPD (carboxypeptidase D)
- KHDRBS3 (KH RNA binding domain containing, signal transduction associated 3)
- HDGFL3 (HDGF like 3)
- DICER1 (dicer 1, ribonuclease III)
- PRY (PTPN13 like Y-linked)
- PRPF18 (pre-mRNA processing factor 18)
- PRAMEF11 (PRAME family member 11)
- ALDH3A2 (aldehyde dehydrogenase 3 family member A2)
- KAT7 (lysine acetyltransferase 7)

Down-regulated or lower (7):
ABCC6, ACAP1, AGPAT4, BBX, CIB2, RNH1, SGCB

Set: CPC006 MCF7 6H-BRD-A12083771-10.0
